Silenced gene: CENPVL1
Species: Homo sapiens
Database: CM4AI KOLF21J CRISPRi Gene Perturbation Atlas, Harmonizome

Up-regulated genes (202):
AANAT, ABCA8, ABCC11, ABCD2, ACOT1, ACVRL1, ADGB, ADRB3, AHSG, AKR7A3, ALDH3B2, ANKK1, ANKRD33, ANKRD34A, ANTXRL, AOC1, ARFIP1, ASB10, BTN1A1, C10orf53, C1QTNF9, C9, CAPSL, CCDC154, CCDC187,
CCNO, CCR4, CCR6, CD160, CD1D, CDC20B, CDCP2, CEACAM6, CEMP1, CEP295NL, CFAP107, CHI3L1, CLDN34, COLEC10, CPA2, CSNK2A2IP, CTAG2, CUL4A, CYSRT1, DDX27, DEFB108B, DLK1, DLX3, DMRTC2, DNASE1L3,
DRC12, DUSP6, DUSP8, EBF1, ECM1, EGR3, ELAVL4, EMP1, FAM180B, FBXL8, FBXW11, FCHO2, FGF17, FHIP1B, FLG, FOXI2, FUT6, GALNT5, GALNTL5, GASK1B, GHRL, GIPC3, GLYATL1B, GOLGA7B, GOLGA8T,
GPR173, GPR22, GREM1, GREP1, GRXCR1, GTF2B, H2BW2, H4C1, HAVCR1, HCN3, ICAM2, IGF2R, IRGQ, ITGB2, KCNA5, KCNK9, KCNT1, KLC3, KLHDC8A, KRT14, LAMB3, LCN15, LITAFD, LRRC31, LTF,
LVRN, LY6H, LY96, MAB21L2, MAJIN, MAMLD1, MAN2A2, MAPKAPK5, MEGF11, MEPE, MESP1, MICU2, MIOX, MOS, MS4A4A, MYH7B, MYO5A, MYO6, MYO7B, NADK, NAP1L1, NRAP, NRSN1, ONECUT3, OR13A1,
OR14A2, OR2B6, OR52N4, OR56B2, OR6A2, OR7C1, PCDH12, PCDHAC1, PCDHAC2, PCDHB9, PLVAP, PNMA5, PNPLA8, PPIP5K2, PSG6, RC3H2, RNASE7, RNF169, RNF17, RNGTT, RORC, RSPH4A, RSPO1, RTL9, S100G,
SCFD1, SCRT1, SECISBP2L, SECTM1, SELL, SH3TC2, SIDT2, SIGLEC7, SIGLEC9, SIM2, SLC12A6, SLC26A9, SLC30A4, SLC6A3, SLN, SORCS2, SOWAHA, SPAG8, SPAST, SPEGNB, SPINK4, SPINT3, TACSTD2, TAS1R1, TBC1D3B,
TBX20, TBX4, TET2, THEM5, THSD8, TM2D2, TNFRSF10C, TNNI1, TPSD1, TPTE, TRPV5, TSSK4, TSSK6, TTLL13, UBE2L5, UBQLN3, UCN3, ULBP2, UPK3A, USP9X, VN1R2, VWA3B, VXN, WEE2, WNT2B,
ZNF728, ZSCAN20
